CPC001 VCAP 24H-milrinone-10.0
Homo sapiens, Enrichr library LINCS L1000 Chem Pert

Set type: genes differentially expressed after treatment with a drug or compound
Resource: https://clue.io/

Up-regulated or higher (8):
ADAMTS2, BABAM2, BCLAF1, CACNB1, CPNE6, CROCC, DPYD, HADHB

Down-regulated or lower (12):
- APMAP (adipocyte plasma membrane associated protein)
- CFAP68 (cilia and flagella associated protein 68)
- DECR2 (2,4-dienoyl-CoA reductase 2)
- DNMT1 (DNA methyltransferase 1)
- HSPG2 (heparan sulfate proteoglycan 2)
- KCNA2 (potassium voltage-gated channel subfamily A member 2)
- MPP3 (MAGUK p55 scaffold protein 3)
- PHC1 (polyhomeotic homolog 1)
- PRPF4 (pre-mRNA splicing tri-snRNP complex factor PRPF4)
- SYTL2 (synaptotagmin like 2)
- TCFL5 (transcription factor like 5)
- WWC2 (WW and C2 domain containing 2)
